Organism: Mus musculus
Source: Enrichr library RummaGEO DrugPerturbations 2025
Set type: genes differentially expressed after treatment with a drug or compound
Resource: https://rummageo.com/

Up-regulated or higher (266):
Lman2, Mep1a, Scn4b, Ugt3a1, Enpep, Ccdc47, Zmpste24, Lamp2, Slc46a1, Fads2, Folr1, Pigt, Marchf6, Pttg1ip, Kl, Enpp5, Glg1, Hspa9, Hpn, Pex14, M6pr, Slc35f5, Degs1, Cers6, Sppl2a,
Sardh, Slc6a11, Agpat3, Slc27a4, Chtf8, Acad10, Canx, Slc9d1, Hexb, Msi2, Mfsd1, Tspan14, Kcnj10, Csad, Tmem254, Galns, Ptdss1, AU040320, Usf3, Prss8, Lrrc19, Ghrl, Dynll2, Mlec, Furin,
Abcd3, Dgcr2, Tmed2, Tfcp2l1, Slc16a2, Aldh2, Surf4, Agtrap, Sema4d, Rdh16, Slc38a10, Pigq, Atp2a2, Cd164, EIF2S3, Amfr, Cyp51, Lclat1, Uxs1, Ubr3, Tmem106b, Glb1l2, Lpgat1, Cdhr2, Aph1a,
Xpr1, Gclc, Snx27, Slc16a9, Opa1, Tspan4, Nipal3, Edem3, Slc35e1, Atp11b, Erlin2, Mmut, Atad1, Cldn2, Lman1, Gpr107, Ddb1, Vstm2a, Tmem52b, Sec24c, Eif4g1, Tmed7, Tm9sf1, Slc12a3, Clcn3,
Yipf3, Selenop, Mmgt1, Dnajc3, Saraf, Icmt, Ctsf, Atp13a3, Chpt1, Slc5a8, Sypl1, Bltp2, C1qtnf3, Aldh1l1, Tmx1, Mgat1, Gjb2, Por, Disp2, Slc5a11, Smpdl3a, Itfg1, Minpp1, Klhdc7a, Clptm1,
Chst7, Slc7a13, Abat, Tm7sf3, Cgnl1, Tgfbr1, Lrrc58, Clu, Sdha, Sdc4, Vps13b, Entpd5, Ntn1, Napsa, Cpt1a, Rnf13, Galc, Tm9sf4, Kcnj16, Gns, Yipf4, Selenot, Spcs1, Aqp1, Peds1,
Herpud1, Hacd3, Slc39a9, Ndfip1, Atp1b1, Calb1, Tef, Slc29a3, Serinc1, Cep170b, Arsb, Edem1, Pgrmc1, Myh7b, Sptlc1, Emc10, Dmgdh, Acox2, Retreg2, Myo6, Slc3a1, Per3, Mia2, Egf, Tm9sf3,
Mgat2, Cox5a, Retsat, Sidt2, Slc9a8, Alg10, Wls, Pdxk, Itpr1, Tbc1d13, Emc7, Ccpg1, Tm9sf2, Nphs2, Lamp1, Plekhb2, Slc17a5, Pip4k2c, Mcfd2, Atp1a1, Podxl, Sptlc2, Mat2a, Paqr9, Adam9,
Atp6v0a4, Slc30a5, Atf6, Ankrd52, Srpra, Cubn, Tmem9, Tmem127, Fmo2, Add3, Tinagl1, Igf1r, Slc38a3, Dnajc13, Tmx2, Tmem19, Kdelr1, Slc52a3, Asah1, Kidins220, Rtn3, Abhd2, Retreg1, Tusc3, Lgmn,
Ace, Ilf2, Slc35a3, Psap, Ctsh, Atp5f1b, Sgms2, Lipa, Tmbim6, Aco2, Nceh1, Oplah, App, Uhmk1, Slc8a1, Prkcsh, Atl2, Cldn12, Dbp, Tmem174, Retreg3, Scg2, Ptprd, Zdhhc9, Cds2,
Erlin1, Slc71a2, Dpp4, Kif1b, Gpm6a, Nr1d2, Dhcr24, Asah2, Prnp, Tm2d2, Mia3, Wnk1, Tmem245, Ankib1, Ipo7, Slc5a1

Down-regulated or lower (236):
Spata19, Acsbg2, Cpa5, Spa17, Derpc, Lyzl1, Spmip9, Ppan, Metap1d, Garin1b, Actg2, Prr30, Galntl5, Usp50, Spata32, Mael, Mustn1, Tgfb3, Garin4, Prm3, Tpm2, Fam221b, Ropn1, Tex29, Myl12b,
Apobec4, Gsg1, Tnp2, Cimip1, Gata3, Kctd19, Zswim2, Ssmem1, Dmrtb1, Smco2, Mbd3l1, H2ap, Dgka, Nsrp1, Zfp474, Ldhc, Lrrc74a, Jag2, Nt5c1b, Ccdc185, Akap3, Ppp1r15a, Acta2, Cep85, Pfdn6,
Rnf151, Spink2, Clk3, Myl9, Catsper1, Dtx4, Smarce1, Cylc2, Ccna1, Cfap97d1, Rnf133, Spata21, Lelp1, Cdrt4, Drc5, Sap25, Polr3h, Myom1, Pdlim7, Ccr4, Atp1a4, Chkb, Ptms, Ftmt, Zfp579,
Cby2, Spz1, Tex48, Spmap2l, Bpifa3, Tmem247, Cep295nl, Tex47, Ccdc33, Myh11, Cfap58, Rsph6a, Prm2, Ndufa5, Ccdc83, Gtsf1, Fhad1, Cfap69, Pmfbp1, Sfpq, Pom121l2, Fscn3, Rps6kb2, Tcp11, Ccdc81,
Crip1, Gtf2a1l, Dpy19l2, S100a11, Cfap96, Plcz1, Actb, Spmip3, Odf1, Ccdc107, Spmip5, Actl7b, Gnas, Cetn1, Crisp2, Dkkl1, Atp8b3, Spesp1, H1f7, Spem2, Bend5, Rpl26, Ubl4b, Spmip8, Ubqlnl,
Prr27, Fam193b, Bmal1, Ankar, Anxa1, Anp32a, Tssk3, Cnbd2, Garin5b, Tex13c1, Rbp1, Sppl2c, Fos, Spata3, Egr1, Csnk2a2ip, Fosb, Iqcf1, Pnrc1, Nxf1, Arpp19, Vim, Akap8l, Kif2b, Ppp3r2,
Garin3, Actrt2, Prss51, Sparcl1, Pet100, Cimip4, Nr5a1, Syt8, Lypd4, Gnl2, Qrich2, Tagln, Adad1, Pcp4l1, Phkg2, Syce1l, Tmod1, Pdcd5, Antxrl, Ccdc24, Spata4, Jun, Mmaa, Irgc, Rgs22,
Spem3, Gng11, Spata16, Tekt2, Col1a1, Mroh2b, Gtsf1l, Fam170a, Pfdn5, Slc9c1, Sel1l2, Tnp1, Prps1l1, Hmgb4, Lrrc43, Pdcl2, Dnajc5b, Allc, Efcab3, Cabs1, Dpep3, Ppp1r12c, Chd9, Efcab6, Dnaaf1,
Ptchd3, Ankrd7, Sncg, Tppp2, Tbata, Spem1, Spata18, Tmco5a, S100a4, Gdpd4, Gtf2f1, Prm1, CMTM2, Nudt14, Sun5, Meig1, Capza3, Cfl1, Eif5b, Akap4, Tsks, Lrrfip2, Dok5, Oxct2a, Iqcf3,
Cfap107, Txndc2, Marchf11, Dnajb8, Ccer1, Tekt3, Iqcm, Lin37, Galk2, Junb, Or1r1

Gene list: GSE210655 3 V 5 CISPLATIN MOUSE
Study: GSE210655
